Organism: Homo sapiens
Source: Enrichr library LINCS L1000 Chem Pert Consensus Sigs
Set type: genes differentially expressed after treatment with a drug or compound
Resource: https://maayanlab.cloud/sigcom-lincs/#/Download

Up-regulated or higher (246):
ABLIM1, ACSL4, ACTA2, ADA2, AFP, AGT, AHNAK2, AK4, AKR1B10, AKR1C1, AKR1C2, AKR1C3, ALDH3B2, ANGPT2, ANP32E, ANXA1, APOBEC3A, APOBEC3G, APPBP2, ARHGDIB, ARPC5, ASCC3, ASPA, AZGP1, CA12,
CALB2, CALML3, CALML5, CAV1, CBX1, CCNG1, CD200, CD248, CD34, CD52, CD59, CD69, CD74, CD93, CDH1, CDKN2C, CEACAM1, CERK, CHI3L2, CLEC3B, COG2, COL1A1, COL1A2, COL3A1, COL6A2,
COL6A3, CP, CPB1, CRABP2, CRCT1, CRISP3, CRYBG1, CSTA, CSTB, CXADR, CXCL13, CYB561, CYB5A, CYP4B1, CYTL1, DCT, DDX3Y, DHCR24, DKK1, DLD, DNAJA1, DNAJA3, DPP4, DSP, DSTN,
ECE1, ECM1, EFHD1, EGLN3, EIF1AY, ENPP2, ESM1, EXT1, FABP4, FABP5, FABP7, FASN, FGG, FKBP1A, FKBP1B, FLG, FN1, FST, FSTL1, FXYD3, FXYD5, GABRP, GHR, GIMAP6, GJA1,
GLI2, GNAS, GOLGA5, GPI, GPM6B, GSTA4, HILPDA, HLA-C, HLA-F, HOPX, HPGD, HSD17B2, HSP90AA1, HSPD1, HTRA1, IARS2, IFI44, IFI44L, IGFBP4, IGFBP5, IL13RA2, IL1RN, INHBB, INSM1, ITGAE,
ITPRID2, JCHAIN, KDM5D, KLK8, KRT13, KRT14, KRT15, KRT17, KRT19, KRT2, KRT23, KRT5, KRT6A, KRT6B, LAMP3, LCP1, LCP2, LHFPL6, LPAR6, LSP1, LTF, LUM, LY96, LYPD3, MARCKS,
MDH1, MGST2, MINK1, MLPH, MSH6, MSMB, MSN, MUC1, NCK1, NDFIP1, NDNF, NEFH, NEFM, NHERF1, NID1, NMRK1, NOL3, NQO1, NSG1, NUP50, PCBP1, PCNA, PCOLCE2, PDZK1IP1, PEG10,
PGF, PGGHG, PHKA1, PI3, PIP, PLAC8, PLIN2, PLK2, PLS3, PMEL, POSTN, PPDPF, PRODH, PROM1, PRSS12, PTH2R, PTX3, RASA1, RBMS1, RFTN1, RGCC, RGS4, RHOB, RIPOR2, RPS27L,
RPS4Y1, S100A10, S100A11, S100A2, S100A7, S100A8, S100A9, SCD, SCG2, SCGB2A2, SEC31A, SERPINB2, SERPINB9, SH3BGRL3, SH3BP4, SH3YL1, SLC2A3, SLC47A1, SLC5A6, SLC6A14, SLPI, SPARCL1, SPINK5, SPINT2, SPRR3,
STK10, STXBP1, TACSTD2, TFPI2, TIMP3, TM4SF1, TMED10, TMEM14A, TNFRSF25, TOMM34, TRA2B, TXNDC9, TYMP, TYRP1, VAMP5, VTCN1, VWF, YWHAE, YWHAH, ZDHHC6, ZMYND8

Down-regulated or lower (245):
ABAT, ABCC4, ACOT7, ACP2, ACTA1, ACTC1, ADAM28, ADO, AHSP, AKAP8L, ALAS2, ALCAM, ALDH1A3, ALDOB, AREG, ASS1, ATF3, ATP2A2, ATP2B1, BACH1, BASP1, BCHE, BEX3, BID, BTG1,
BTG2, C1QTNF3, CASK, CCZ1B, CD1C, CD55, CDC20, CDC34, CDK9, CDKN1C, CDS1, CFD, CH25H, CHIC2, CHN2, CKB, CLDN3, CLU, COL14A1, COL4A5, COMP, COQ8A, CREBZF, CST1, CST3,
CTBP2, CUX1, CXCL2, CXCL3, CXCL8, DDIT4, DEFA5, DEFA6, DEPTOR, DES, DHPS, DHX29, DIP2A, DIXDC1, DMXL2, DNAJC6, DNAJC7, DNMBP, DPEP1, DPT, DSE, DST, EFNB2, EGR1, EGR2,
EIF2S3, ELL2, EML3, ENC1, ENO3, ENTPD4, EPHB2, ETS2, EXOSC4, F13A1, F3, FABP1, FADS1, FAXDC2, FBXO21, FILIP1L, FOXO3, FOXO4, FPGS, FXYD6, GAS1, GDE1, GFPT2, GOLGA8A, GOLIM4,
GOLM1, GPD1L, GSDME, GSTM3, GTPBP8, HBB, HBD, HECTD4, HMBS, HOMER1, HOXB5, HOXB6, ICAM1, ID4, IER3, IFNGR1, IGF1, IGF2BP3, IL18, IL32, IL6, INTS1, IRF9, IRS2, ITM2A,
KIF1B, KLHL27, KRT20, LDHB, LEF1, LEPROT, LITAF, MACROD1, MAGEA3, MAGEA6, MAP7, MFAP2, MLXIP, MMP9, MPP1, MRPL19, MSANTD2, MSRB2, MUC2, MYC, MYL6B, NAB2, NCAM1, NFAT5, NFATC3,
NFIL3, NFKB2, NFKBIA, NOTCH2NLA, NPIPB3, NR3C1, NR4A1, NR4A2, NT5E, NUDT4, OLIG2, OLR1, PALLD, PAX8, PCCA, PCDH9, PCK2, PDGFRA, PDGFRL, PDLIM3, PDLIM5, PDP1, PFKM, PHLDA1, PHLDA2,
PHLPP1, PICALM, PKIG, PLA2G2A, PLAU, PLOD2, PLP2, PLXNB1, PRKX, PRPF4, PSMC3, PTPRD, PUDP, RAD9A, RAMP1, RCAN1, RDX, REG1B, RRAS2, RRP8, S100A6, SASH1, SERINC5, SHMT2, SIDT2,
SIK1, SLC12A2, SLC19A2, SLC25A37, SLC27A2, SLC35D1, SLC38A1, SLC3A2, SLC43A3, SLC4A1, SLC7A5, SMC1A, SOD2, SPP1, SSR3, STK26, SYNGR3, TCF12, TFF1, TFF3, TGIF1, TIPARP, TLK2, TMEM176B, TMEM41B,
TMT1A, TNFAIP3, TNNT1, TRAPPC3, TSC22D2, TTN, TXNIP, UGCG, VCAN, VEGFA, WT1, XK, ZBTB16, ZBTB20, ZBTB43, ZFYVE16, ZNF264, ZNF430, ZNF652, ZNF91

Set: Cefadroxil
